Organism: Homo sapiens
Source: Enrichr library LINCS L1000 Chem Pert Consensus Sigs
Set type: genes differentially expressed after treatment with a drug or compound
Resource: https://maayanlab.cloud/sigcom-lincs/#/Download

Up-regulated or higher (244):
ABCE1, ABCF2, ACAA1, ACKR1, ACO2, ACP5, ACYP2, ADH5, ADO, ADORA2B, AGT, AHCY, AIFM1, AIMP1, AK4, AKAP8, ALDH18A1, ALG8, ANOS1, AP2B1, APEH, APLP2, AREG, ARF4, ARPP19,
ASAH1, ASPH, ASRGL1, ATP5PB, ATP6V0B, BAG2, BCAP31, BCCIP, BHLHE40, BHLHE41, BOP1, C3, CAD, CAPRIN1, CARS2, CASP8, CCDC86, CCL2, CCL8, CCND1, CD1E, CD320, CD52, CD74, CD93,
CDCP1, CELSR1, CFI, CHERP, CLDND1, CLIC5, CLPB, CMPK1, COASY, COL11A1, CPB1, CPE, CPVL, CTSS, CXCL8, CYB5R1, CYC1, CYFIP1, DCAF10, DCBLD2, DDB2, DDOST, DHCR24, DKC1, DNAAF5,
DNASE1L1, DPP4, DPYSL3, EEF1A2, EGR2, EGR3, EIF2S3, EIF3I, EIF3J, EIF4G1, ELOC, EMC3, EMP3, ERAP2, EREG, F2RL1, F3, FAH, FAM120A, FAM216A, FASTKD5, FKBP14, FLNB, FOLR1, FOSB,
FOSL1, FTSJ1, FUCA1, FZD6, GALNT7, GANAB, GGT1, GHITM, GLIPR1, GLUD2, GPAA1, GPM6A, GPR183, GPX1, GRPEL1, GSDME, GSTM3, GUCY1A1, HACD1, HBEGF, HS3ST1, HUWE1, IFRD2, IMPDH2, IRAK1,
ITPR1, LAMC2, LAMP3, LAPTM4B, LEF1, LGALS3BP, LIF, LPXN, LRRC59, LY86, MCCC2, MCTP1, MECOM, METTL8, MGST2, MICAL2, MMP7, MN1, MRPL24, MRPL3, MRPS7, MRTO4, MS4A4A, MSLN, MSMB,
MYO5C, MYRF, NDP, NDUFAF3, NEFH, NGRN, NIP7, NOLC1, NOP16, NRP1, NT5E, P4HB, PALLD, PDZK1, PEA15, PGC, PHLDA1, PHLDA2, PIEZO1, PIGP, PLA2G7, PLPBP, PLTP, PNMA1, PNO1,
PNPO, POLE3, PRAME, PRCP, PRMT1, PRNP, PSMC3, PSTPIP2, RAD23A, RBP1, REG1A, RGCC, RGS10, RHOA, RNASE1, RNASE6, RNASET2, RNF128, RPIA, RPL14, RRS1, SACS, SCD, SCG5, SCLY,
SDF4, SELL, SEMA3B, SERPINA3, SFTPA2, SLC22A5, SLC25A32, SLC39A4, SLC7A11, SLCO1B3, SORD, SOX17, SOX9, SPARCL1, SPCS1, SPON1, SRM, SSR3, SST, STEAP1, STMN2, STT3A, SUCLG2, TFEC, TFPI2,
TIMM9, TIPARP, TM4SF1, TM9SF3, TMEM147, TMEM158, TMEM230, TMEM259, TMX2, TNFRSF12A, TPD52, TSPAN8, UTP14A, WDR3, WSB2, WT1, YRDC, ZBED2, ZMAT3

Down-regulated or lower (244):
BNIP3L, CCNG2, CBR3, NOTCH2NLA, EIF2AK3, PBX1, GABRP, TOB2, RGS16, PADI2, KCNJ2, OAS1, ELF5, ID2, CCDC28A, TGFBR3, JUND, KLHL24, DDIT4, CDK7, POU2AF1, IGF1R, IGFBP5, ZMIZ1, PRG2,
BLNK, ZNF318, EGLN2, PAPSS2, FCGBP, PRUNE2, JCHAIN, HSPA2, AKAP9, IDI1, SPSB3, TNFSF10, POSTN, GNE, DNAJB2, FBN2, ARG1, OGA, FRAT2, TMX4, LGR4, PDGFRA, ZHX2, MXRA8, IFITM1,
ASS1, HMGB2, LBH, S100P, ABL1, FOXO4, JARID2, VAMP1, ID4, S100A9, ZC2HC1A, TCF7L2, MAT2A, ATP1B1, ISG20, IRF7, ZMYND8, RNF103, SIX2, LITAF, HPGD, ADM, KEAP1, MT1G, TP63,
SLC12A2, HMOX1, DEPP1, SELENOP, ULK1, MT1X, TUBA1A, C2CD5, PDCD4, UBE2B, KLHDC2, SIRT1, COL5A2, HMGCS1, PROM1, SCGB1D2, MT1H, MX1, NAMPT, UBL3, ZBTB16, IFRD1, NKG7, BTG1, RASA1,
CD79B, PLCB4, S100A7, KRT23, STK38, AURKB, ADGRG2, ARHGAP32, NDE1, GCH1, FANCL, AQP3, PXDN, ATP9A, CASC3, PHIP, ARID4B, KRT14, FOXO1, TGIF1, GLRX, SLC24A3, AMIGO2, JMJD6, PBXIP1,
MTUS1, DNMT3B, S100A8, TRIM29, CBLB, ACTG2, APOD, EFHD1, KDM3A, RGS13, IRS2, CDKN1B, TAX1BP1, TCF7L1, LTBP1, ATP2A3, MYO6, MAN1C1, CD79A, LYPD3, TFPI, HDAC5, BAZ2B, HMGCR, AVPI1,
CEACAM6, CEACAM1, CDC20, NCOA3, BASP1, TSC22D3, HOXC6, CD55, RGS2, SPIB, RORA, BCL7A, CEACAM5, JADE2, NARF, XYLT1, DDIT3, CD9, KANK2, KRT15, TCN1, CYFIP2, ENAH, SCGB2A2, TMEM131L,
ZFAND5, PLPP3, ERBB2, MSRB1, USP9X, EAPP, RXRA, KLF2, CLK4, SOX4, NFIL3, PLK2, JUP, CRISP3, BRD8, ZNF638, HBP1, RBPJ, TP53BP2, TCF4, TACC2, BLCAP, PPL, PPFIBP2, TBL1X,
STX7, NCOA2, MARF1, PHF3, KLHL21, DLK1, ORAI3, KRT1, HSPA1A, KLHL9, TLE4, GAS1, DNAJB1, RBPMS, ADAMTS5, MFGE8, HERPUD1, FZD7, CXCL12, SMPDL3A, PNRC1, EMP2, RHOB, ARID5B, CKS2,
FAM13A, SLC2A3, SYT17, NAV2, LXN, MBNL2, SGK1, DAAM1, WDTC1, MT1HL1, AUTS2, SLC38A2, HECA, GNLY, CDC25B, CITED2, YPEL5, MKNK2, SPON2

Set: Kenpaullone
